BRD-K48059443
Homo sapiens, Harmonizome dataset LINCS L1000 CMAP Chemical Perturbation Consensus Signatures

Set type: small molecule perturbation
Association: gene-small molecule associations by differential expression of gene following small molecule perturbation
Measurement: gene expression by L1000 assay

Increased expression (260):
TUT4, NUP98, PIK3R4, CD101, PTGS1, KIF5B, GAB2, PSMD11, ANKS1A, WASHC5, PGBD5, PURA, MAPK9, ASRGL1, RNF114, ATP1B1, SPON1, PIK3CG, LRIG1, RPLP2, RPL13, YES1, NSF, GNB5, ZDHHC11,
HELZ, OSBPL11, GRHL2, HTATSF1, MYCBP2, MVB12B, RPS6KA5, WNK1, CSF1R, RC3H2, HEY2, MED1, FGF9, COX6C, PGM1, NPEPPS, TJP1, P2RY14, OSBP, UBE2H, SYT11, VAMP1, MMP26, BICD2, GPR183,
DYNC1LI2, ZFC3H1, DHRS11, CHD4, TESMIN, PTPN1, S100B, ENPP2, HLA-DRB1, CSNK1G1, ADARB2, SOX17, RPL3, DENND1C, WASF3, USP8, RPL38, PRUNE2, CAMK2G, ACTB, MTMR4, SEC14L1, STK17B, GIMAP4, SKAP1,
CCNA1, STRN, HSP90AB1, BAHD1, KCNAB2, B2M, ATXN7, PTCH1, NDUFB4, SLC25A5, RPS19, TOP1, GDE1, COPB2, PLPP1, BCL2L2, DEFB1, SYNGR2, PRRG4, WDR91, WIPF2, SNX1, RPS16, AIFM1, SLCO2B1,
PCDH17, PNMA8A, ARFGEF1, CCT2, STX11, MXD1, NAA15, MED13, SCGB2A1, GPRIN2, AMFR, INPP5D, DLAT, AFG3L2, PGRMC1, MAN2B2, ANKS1B, SNX27, PPM1D, CSNK2A2, RIPK4, KLRK1, PUM1, MAPRE1, TSPOAP1,
TADA2A, WNT2, JUN, DLG1, SLCO1A2, KMT5B, SYPL1, CHST2, ATP10A, KLK8, ATP2B4, MTM1, PLCE1, GH2, DYRK2, CLDND1, PPT2, CLCA4, EHD3, USP24, AHCYL1, RTF2, CDIP1, DYNC1I2, DNAI1,
MAB21L4, KHDC4, KLK7, EDEM1, ADAMTSL3, UXT, RPL19, SDHD, SIK2, BMS1, USP14, C2CD2L, HOOK1, TNRC6B, PITPNM1, RPS6KB1, PAK3, SLC2A9, TSC22D4, VWA8, SP140, KIF3A, RGS9, CLDN10, SERPINB4,
BAMBI, CCND3, PHKB, SLC18A2, CTR9, FLI1, LDHC, PARP4, PPIA, ANKRD10, INCENP, NCOA6, TCERG1, LPXN, CNNM2, PAQR6, CD46, TOB1, TFDP1, KAT7, ELP1, ATP5F1B, NRXN1, SLC9A6, GNAQ,
NTSR2, PTPRC, SLF2, CPOX, CD200, ARHGEF6, BECN1, PPP2CA, LRPAP1, RPL11, SMC3, BRD7, CIITA, RHOT1, CCNG1, CMAHP, AP3B1, PNOC, DPP6, MRAP, SELENOP, KCNN3, LRRC59, SEC62, PRNP,
SAXO6, SPDEF, TNPO2, CD1C, HLA-DOB, THEMIS2, DNAJC13, CLCN6, SCNN1A, RNF4, COPB1, FNBP1, B3GNT2, C9orf78, IDO1, PITRM1, YWHAH, CSPP1, NPR1, IDH2, CCR2, UBR5, F13A1, ITGB7, FAM107A,
DOCK2, TP53BP2, RPN2, MFHAS1, ZNF835, MAP4, SEC14L5, TFCP2, PTPN22, C8orf44

Decreased expression (209):
SOCS2, IFNGR2, SLC25A16, PCOLCE2, GOLT1B, CHKB, SETMAR, PCGF1, TMEM208, SRRD, ANG, MTG1, ATG4B, ELN, SCARB2, NPTX1, ZFP69B, CIAO3, CUX2, WDR25, MRM3, PDE5A, ACADL, ETAA1, SPHK1,
ZSCAN12, CACNA2D1, TSPAN15, AIMP1, CAMP, HBB, MTTP, TIMM8A, PRMT8, COL2A1, DRG2, HMGCS2, EIF4E, BUB3, TMEM268, H1-5, SRSF3, FKBP14, GAS2, HYI, BRD9, DACH1, FZD7, GNG4, CCN2,
CENPT, USP27X, NGF, KPTN, IFNAR1, CACNG1, FBP1, KRTAP1-1, P4HA1, LINC01565, RPL23AP7, NEUROD4, RRP7A, TIPIN, TM4SF5, TBX5, TRIM3, SGF29, AQP9, KCTD15, S100A13, RAD51B, CYP20A1, DERL2, P2RX2,
CC2D2B, DRG1, VPS37B, KRABD4, MAK16, SSTR2, PMM2, PIGV, SZRD1, GMPPA, DCAF17, UBE2D3, ABCG5, ARMCX6, TMEM214, PMCHL1, AFAP1, TMEM185B, KRTAP1-3, CRIP1, AZGP1P1, TWIST1, TMEM184C, MED7, CRY1,
S100A4, BCKDK, CDC73, AFF3, PLOD2, APEX2, TUBG2, RUSF1, MAP3K7CL, METTL1, AGR2, DTWD1, SULT1C2, SEMG1, C17orf75, SRD5A3, IL17RC, ASB9, CEBPG, VPS72, METTL22, CEMIP, GNPDA1, PPP2R3C, PRDM13,
AIRIM, RIT2, JUNB, INSM1, AARS1, STAG3L4, EN1, ASB1, DMRT1, MREG, DMP1, GOSR2, RUNX2, MINK1, MST1R, SMYD3, TSPAN9, METTL16, PAX6, BMP6, ZFP2, GPC3, EPB41L5, SCN1B, SRSF6,
DEFA4, HOXA7, WDR41, SLC13A2, VEGFA, FAM13A, SGCB, LOX, RWDD2B, HSF4, CKAP4, HDHD3, SLC25A46, EGR1, FGF2, PDE11A, DUSP2, COL13A1, PAK1IP1, CD83, PAGE1, STEAP4, KAT8, MGMT, MLH3,
FGF12, ZNF37BP, ZNF785, H2BC14, YEATS4, F12, IMPACT, KCNJ3, UBE3B, ANXA10, ESRRG, DHODH, ZNF117, CSTA, ERAL1, FST, KRTAP5-9, SLC1A7, CHRM3, PTPN21, SOAT2, GUCY2D, PGAP1, VNN2, CLCC1,
KLHDC4, SNRPG, HAX1, CDK16, AGRP, ACKR5, FGF8, URB1, CCPG1
